Gene set: Genes Up-Regulated In Chat-expressing Interneurons Of R6/2 Vs WT PMID32681824
Species: Homo sapiens
Database: Enrichr library HDSigDB Human 2021
Study: PMID:32681824
Set type: gene signatures collected for Huntington's disease research
Resource: https://www.hdinhd.org/

Genes (549):
ATP8A1, GAB4, TERF2, EHBP1, REPS2, CPQ, UBR1, GALNT13, COX7B, LCORL, SMARCA2, MANBA, ADCY9, DLAT, CSNK2A3, ZFPM2, SAMD12, CACNA1A, CACNA1C, ABLIM3, EPS15L1, CDS2, ARHGAP26, NRG3, SPTLC1,
MACROD2, CA10, EVI5, DCC, PPP4R3B, HS6ST3, CERT1, GRIN3A, PHF21A, MBD5, HSPA8, PAM, GRIP1, MLLT3, EHMT1, EPHA7, PLEKHM2, ZEB1, KCNQ5, RASA1, SLC24A3, CRIM1, KLHL13, RAB10, APC,
OSBPL9, PRR16, SETD2, KCNC2, HDAC4, PPM1L, CEP112, TBC1D4, GUF1, NELL1, KLHL4, NR3C2, MGAT4C, DLG4, GRIK2, PPP1R9A, ZFAND6, ATP5F1B, SPRED2, RYR2, NRDC, GREB1L, ZNF148, DGKI, UGP2,
ACOT7, VPS13B, RAB3C, KCNB2, NAV3, DOK6, RYR3, TAOK3, ELAVL3, TENM3, NR6A1, SLC16A7, CSTF3, SCAPER, SH3PXD2A, EFNA5, MEMO1, SPECC1, KCTD8, MT-ND4, CDH12, ACADSB, SYNDIG1, TRIP12, ADGRL3,
AFTPH, ATP5F1C, DEPDC5, ZNF638, GALNT17, LCOR, ADCY8, WDR7, DYNC1I1, SDCCAG8, RABEP1, CHUK, GRID1, HDAC9, LSAMP, UST, PIK3CA, LHFPL3, LRRTM3, CRADD, ZWINT, TRPM3, MYO16, OSBPL11, BRINP3,
PAK5, REV3L, GULP1, GPI, CREBBP, STRN3, SPOCK3, PAFAH1B1, ACBD5, DIP2C, ANKHD1, GPM6A, LRRC4C, GABRA2, ESCO1, ZFR, KIF13B, PHF14, L3MBTL3, RIT2, CUL5, SON, CNTN1, SFMBT2, RORA,
SLC30A9, ATCAY, FGF14, VWC2L, TRIP4, RGS20, ASXL3, SLC38A2, CHL1, CPE, ATXN2, GRB10, RBM5, CNOT10, CACNB4, NKAIN2, FER, SRPK2, LHFPL6, CSNK2A1, CSNK2A2, MPPED2, PARP8, ATAD2B, SGK1,
ELF2, NLGN1, ZFP1, ZC3H7B, RB1, PACS2, TENM2, KLC1, CACNG2, TBCK, LIMCH1, CNTN4, STXBP4, CNTN3, KAT2B, RTN3, VCL, THSD7A, CBLB, HELZ, KLF12, PTPN9, CACNA2D1, LANCL1, KIAA1217,
ANO4, IPO8, PIP4K2A, THSD7B, PSME4, RAPGEF6, GRIK1, FRMD5, ILF2, LRFN5, MATR3, VPS13D, UNC13B, NEGR1, STAG1, ALK, FAM20B, KCNJ3, PRKD1, PPFIA2, RSRC1, SRSF11, RALYL, EPHA4, TCF4,
CSMD1, AMBRA1, N4BP2L2, PHIP, ESRRG, PCCA, SBF2, GTF2I, RPGRIP1L, NRG1, TRAPPC9, RCOR1, C2CD5, TMEM243, NF1, ERBB4, DLG1, KCNK10, WWOX, MTMR9, LRMDA, OSBPL10, SH3RF1, BRAF, NRXN1,
ADARB2, KCNH8, EPHA6, ERLEC1, GAS2, LARGE1, CAMSAP2, BICD1, DCP1A, DCAF6, TMTC2, TIA1, SCN1A, RBM28, SNCA, GTF2F2, TRA2B, OXR1, SLC1A2, CLVS1, JAK2, RBM10, SYT14, UNC79, SMARCA1,
FRAS1, COG4, LINGO2, SPATA2, CDC73, GPRASP1, WDR12, ATP6V1B2, FUS, CSMD3, SLC38A1, CDH6, COG3, TRAF6, MAGI2, FGF13, NARS2, DYRK1A, HS3ST5, PPP4R3A, UNC5C, VPS29, RASGRF1, PIGN, CDH9,
ANKHD1-EIF4EBP3, FCHSD2, ARHGAP10, TRPC4, PTPN4, FAM193A, LNPEP, DTNBP1, CDH18, EXT1, BTBD3, NDST3, ADGRB3, PDSS2, DENND5B, TMEM200A, CDK8, TTR, CHRM2, MED13, CBL, USP48, HCRTR2, ARL13B, PTPRO,
EGFEM1P, CALB1, HOOK2, RALGAPA1, NOVA1, PTPA, PDLIM5, LRRTM4, CNNM1, SORCS3, WWP1, FAM13B, CSRNP3, ARID5B, DENND1A, PPM1E, CNTNAP2, LRRFIP1, TRA2A, LPP, RALGAPB, GRM5, MT-ATP6, DNER, ATP6AP1,
PID1, KCTD16, GABRA4, BTRC, PUM2, CCDC88A, PTPRF, TANC2, ACYP2, AKAP10, MT-CO2, PCNX1, SYT4, BTBD9, DCLK1, MNAT1, STK3, ELP4, SGCD, MARK2, ZNF407, TIMM9, MAST2, U2SURP, ASH1L,
FAT3, PPP6C, ZMYM4, ZNF644, NCOR1, TMCC1, OLFM3, IGF1R, MAPK10, RICTOR, NOL4, MAP4K3, CNTN6, BRD4, SIK3, SRGAP1, IL1RAPL1, NCAM2, SEMA6A, STOX2, PJA2, STAT5B, CTTNBP2, PPM1A, SGTB,
WDR17, TNIK, STAG2, DDX17, WDR89, NBEA, NRF1, NTRK3, NFKB1, UBE3A, ATP6V1H, GABRB2, ZNF804A, IQSEC2, DAG1, SCN9A, PLCB1, SLC8A1, PCDH15, SRSF5, THOC2, IRF2, MTM1, UNC13C, MAPK1,
HACD1, ARHGEF12, ARHGAP35, SLCO3A1, NPAS2, PRPF18, USF3, PPP2R2B, TOP2B, FMNL2, TMEM108, ARAF, CNTNAP5, ATP1B1, SNTA1, MARK3, PPARD, ZFHX2, TOMM40, WDR45B, HCN1, UBE2E1, TLE4, CELF2, FRMPD4,
NTRK2, ZNF536, BTAF1, PCDH9, SLC41A2, SGCE, GALNT1, CACNB2, OPCML, ATRN, CNTN5, MTX2, TRIM2, TMX3, GPM6B, DLST, ALCAM, PARD3, GPC6, PDS5A, PCLO, GIGYF2, NRG2, ARHGAP12, SNRNP48,
FNIP1, CACNG7, HDAC8, GAB2, BBX, PPM1H, OGT, KCNH7, ZFHX4, SLC35F1, DPP10, ATXN3, PPP1R12B, MDM4, NXPH1, UTRN, LIN7A, DLG5, HNRNPM, ITFG2, APBA1, GPATCH8, POU6F2, FBXL20, RAB28,
SSH2, EXOC6B, EDA, RAPGEF2, EID1, TENM1, CYRIB, HACE1, LIX1, VTI1A, SHC3, ANKS1B, HIP1R, B3GALT1, YWHAE, KCNIP4, CAMK2D, DDI2, DNAJC1, CLCN5, ABI1, LRIG2, USP29, CNTNAP4, PTPRD,
PIK3C2A, CLASP2, BIRC6, FAAH, TACC1, SLC24A5, GALNT7, PEPD, SYNE1, BCL9, GRM7, ONECUT2, CFAP54, NKTR, FAM135A, MITF, TAF15, TRPS1, WNK1, CNOT2, MID1, FIGN, COG6, PRMT2
